Set: CPC003 PC3 6H-puromycin dihydrochloride-10.0
Species: Homo sapiens
Database: Enrichr library LINCS L1000 Chem Pert
Set type: genes differentially expressed after treatment with a drug or compound
Resource: https://clue.io/

Up-regulated or higher (138):
- SIKE1 (suppressor of IKBKE 1)
- RPA1 (replication protein A1)
- C11orf71 (chromosome 11 open reading frame 71)
- ABR (ABR activator of RhoGEF and GTPase)
- DRD2 (dopamine receptor D2)
- POLG2 (DNA polymerase gamma 2, accessory subunit)
- ARID5B (AT-rich interaction domain 5B)
- ZWINT (ZW10 interacting kinetochore protein)
- BEX4 (brain expressed X-linked 4)
- DVL1 (dishevelled segment polarity protein 1)
- RNASEH2A (ribonuclease H2 subunit A)
- ESR1 (estrogen receptor 1)
- ATP2C1 (ATPase secretory pathway Ca2+ transporting 1)
- NPEPL1 (aminopeptidase like 1)
- POLR3F (RNA polymerase III subunit F)
- APOE (apolipoprotein E)
- GDI2 (GDP dissociation inhibitor 2)
- ATP2B2 (ATPase plasma membrane Ca2+ transporting 2)
- PODXL (podocalyxin like)
- GRID2 (glutamate ionotropic receptor delta type subunit 2)
- IFI44L (interferon induced protein 44 like)
- POLD4 (DNA polymerase delta 4, accessory subunit)
- COX16 (cytochrome c oxidase assembly factor COX16)
- UBE3B (ubiquitin protein ligase E3B)
- HEXB (hexosaminidase subunit beta)
- SPINK2 (serine peptidase inhibitor Kazal type 2)
- RFX1 (regulatory factor X1)
- BTD (biotinidase)
- HEMK1 (HemK methyltransferase 1, mitochondrial release factors N(5)-glutamine)
- CYP2W1 (cytochrome P450 family 2 subfamily W member 1)
- SOD2 (superoxide dismutase 2)
- MNAT1 (MNAT1 component of CDK activating kinase)
- KIF5C (kinesin family member 5C)
- ADCY2 (adenylate cyclase 2)
- HSPH1 (heat shock protein family H (Hsp110) member 1)
- CORIN (corin, serine peptidase)
- PLSCR2 (phospholipid scramblase 2)
- COQ8A (coenzyme Q8A)
- SLC29A1 (solute carrier family 29 member 1 (Augustine blood group))
- SRC (SRC proto-oncogene, non-receptor tyrosine kinase)
- SQLE (squalene epoxidase)
- ZSWIM1 (zinc finger SWIM-type containing 1)
- CNTN1 (contactin 1)
- SOX11 (SRY-box transcription factor 11)
- SERPINB3 (serpin family B member 3)
- FRS3 (fibroblast growth factor receptor substrate 3)
- EPOR (erythropoietin receptor)
- SSTR3 (somatostatin receptor 3)
- MAN2B1 (mannosidase alpha class 2B member 1)
- RREB1 (ras responsive element binding protein 1)
- ARPC4 (actin related protein 2/3 complex subunit 4)
- LRPAP1 (LDL receptor related protein associated protein 1)
- RFPL2 (ret finger protein like 2)
- PHKB (phosphorylase kinase regulatory subunit beta)
- FGA (fibrinogen alpha chain)
- SLC30A10 (solute carrier family 30 member 10)
- GYG2 (glycogenin 2)
- ANGPT2 (angiopoietin 2)
- CDHR1 (cadherin related family member 1)
- ARID4B (AT-rich interaction domain 4B)
- CD6 (CD6 molecule)
- PKLR (pyruvate kinase L/R)
- SERPINB13 (serpin family B member 13)
- RGS5 (regulator of G protein signaling 5)
- ZXDC (ZXD family zinc finger C)
- SLC27A3 (solute carrier family 27 member 3)
- FUBP1 (far upstream element binding protein 1)
- SLC22A1 (solute carrier family 22 member 1)
- ATP1A1 (ATPase Na+/K+ transporting subunit alpha 1)
- MELK (maternal embryonic leucine zipper kinase)
- CRYGB (crystallin gamma B)
- CCL25 (C-C motif chemokine ligand 25)
- SNCA (synuclein alpha)
- MAIP1 (matrix AAA peptidase interacting protein 1)
- PPP1R14B (protein phosphatase 1 regulatory inhibitor subunit 14B)
- PKP3 (plakophilin 3)
- FAH (fumarylacetoacetate hydrolase)
- CENPC (centromere protein C)
- ZWILCH (zwilch kinetochore protein)
- ERC2 (ELKS/RAB6-interacting/CAST family member 2)
- POLR2J (RNA polymerase II subunit J)
- ASRGL1 (asparaginase and isoaspartyl peptidase 1)
- SRGN (serglycin)
- PLXDC1 (plexin domain containing 1)
- DNAH9 (dynein axonemal heavy chain 9)
- PLXNA1 (plexin A1)
- ABCD3 (ATP binding cassette subfamily D member 3)
- GREM2 (gremlin 2, DAN family BMP antagonist)
- RPL39L (ribosomal protein L39 like)
- RPA2 (replication protein A2)
- CRK (CRK proto-oncogene, adaptor protein)
- CAPZB (capping actin protein of muscle Z-line subunit beta)
- PRX (periaxin)
- SLC35E2A (solute carrier family 35 member E2A (pseudogene))
- AKAP8L (A-kinase anchoring protein 8 like)
- CRYGC (crystallin gamma C)
- SPPL2B (signal peptide peptidase like 2B)
- IGF1R (insulin like growth factor 1 receptor)
- EML3 (EMAP like 3)
- COL8A2 (collagen type VIII alpha 2 chain)
- ZXDB (zinc finger X-linked duplicated B)
- APEH (acylaminoacyl-peptide hydrolase)
- NUP62 (nucleoporin 62)
- SRPK3 (SRSF protein kinase 3)
- PLXNB1 (plexin B1)
- CRISP3 (cysteine rich secretory protein 3)
- C5 (complement C5)
- NREP (neuronal regeneration related protein)
- CRCP (CGRP receptor component)
- STIMATE (STIM activating enhancer)
- SPN (sialophorin)
- SPACA9 (sperm acrosome associated 9)
- SNAPC3 (small nuclear RNA activating complex polypeptide 3)
- SMYD3 (SET and MYND domain containing 3)
- ERLIN1 (ER lipid raft associated 1)
- PHGDH (phosphoglycerate dehydrogenase)
- CROCC (ciliary rootlet coiled-coil, rootletin)
- SLC38A7 (solute carrier family 38 member 7)
- HSD17B11 (hydroxysteroid 17-beta dehydrogenase 11)
- DCAF10 (DDB1 and CUL4 associated factor 10)
- TRIM13 (tripartite motif containing 13)
- AP2S1 (adaptor related protein complex 2 subunit sigma 1)
- CRYGA (crystallin gamma A)
- VWA7 (von Willebrand factor A domain containing 7)
- UBE2L6 (ubiquitin conjugating enzyme E2 L6)
- UBE2C (ubiquitin conjugating enzyme E2 C)
- UBQLN2 (ubiquilin 2)
- SLC38A6 (solute carrier family 38 member 6)
- PTK2B (protein tyrosine kinase 2 beta)
- PLS3 (plastin 3)
- NQO2 (N-ribosyldihydronicotinamide:quinone dehydrogenase 2)
- JPT2 (Jupiter microtubule associated homolog 2)
- POP5 (POP5 ribonuclease P/MRP subunit)
- ADH5 (alcohol dehydrogenase 5 (class III), chi polypeptide)
- JUN (Jun proto-oncogene, AP-1 transcription factor subunit)
- ZSCAN5A (zinc finger and SCAN domain containing 5A)
- REEP4 (receptor accessory protein 4)
- RIMS2 (regulating synaptic membrane exocytosis 2)

Down-regulated or lower (88):
MAPKAPK2, CCDC40, SNTB2, DKK3, LSM14A, CDC42, ZNHIT2, ZNF839, CCDC33, EGFR, BAHCC1, BMP3, STAT5B, ZNRF4, RECK, CADM4, CCL5, DDX3X, ZNHIT6, ZSCAN16, GPR88, POLR1HASP, RAB3GAP2, IDH1, CHIC2,
PGRMC1, DNASE1L1, ASB1, NUS1P3, ADAM17, CLEC1B, CD3E, COPS7B, EVA1B, ZP2, DYRK1B, ECPAS, BMP7, KRT31, GFPT1, COPB2, SEC63, BLTP1, LINC01565, BABAM2, NRF1, MTERF3, ANKRD2, APC2, DICER1,
ARL2BP, CCL19, BBS4, ALDOA, IPO7, ZNF84, BHLHE40, ZYX, ALDH9A1, ASAH1, KIAA0319L, BCAT1, ZZEF1, NRXN2, ZRSR2, RAC2, AMACR, DCP1A, OXCT1, BRF2, PTPRA, DCAF6, C10orf95, DNAH3, STK39,
ZNF79, AKR1A1, IFT122, ZPBP, DAXX, ZNF783, CTSD, ZSCAN12, ID4, EIF2B3, ID3, CHN2, LOC440434
